Gene list: Total Ifn-Stimulated Hiv-1-Infected Macrophages GSE158434 4
Species: Homo sapiens
Database: Enrichr library RNAseq Automatic GEO Signatures Human
Study: GSE158434
Set type: genes differentially expressed between conditions of a GEO RNA-seq study

Up-regulated or higher (250):
IFIT2, ATF4, LGALS3BP, PML, PSMB8, CFB, GBP5, MX2, SOD2, CD40, DTX2, HLA-A, RBCK1, MYO1G, LYN, CASP4, XRN1, NFE2L1, BTG1, IFIH1, IFIT5, TLE4, ARID5B, UBE2L6, ASNS,
IL7R, EREG, RILPL2, MCL1, HELZ2, DTX3L, GCH1, UBE2Z, SAMD9, DDIT4, TOR1B, AGTRAP, PSMA6, STOM, TNIP1, ANPEP, PSMB9, H1-0, EPSTI1, TMEM140, PPP1R15B, PLSCR1, GBP1, TRAFD1, IER3,
TMEM123, NMI, TGIF1, TMEM268, LRRK2, RAB9A, SLC2A6, SIK3, IL18, ATF5, LY6E, TRAF1, FOSL2, APOL6, NBN, GBP4, CYRIA, IFI16, MMP14, RIGI, IRF1, STX11, RELB, IL4I1, NFKBIA,
IFI35, RNF144B, AMPD3, SAMSN1, WTAP, ISG15, IFI6, EPOP, SP110, CHMP5, FAS, AARS1, SMCR8, PARP10, CD274, PSME1, OAS3, DUSP1, PPP1R15A, LMO4, SAMD9L, SLAMF7, MX1, GBP2, N4BP1,
SERPING1, FAM20A, SLC1A5, LAP3, TNFSF13B, AGRN, SLC31A2, C1QB, NT5C3A, CXCL8, FILIP1L, XAF1, HERC5, OPTN, RNF114, CD48, DDX60L, CMPK2, LSS, SNX10, DUSP5, WARS1, CYTIP, CSF2RB, IFRD1,
TP53INP2, OAS2, H3-3B, TYMP, FBXO6, IFIT3, SEMA4A, MTHFD2, TXN, NAMPTP1, TAP2, CFLAR, HLA-C, NECTIN2, HERC6, PARP9, P2RX7, SRGN, AHR, DHX58, HLA-F, TRIM22, RNF19B, CMTR1, SLC38A2,
OAS1, RTCB, B4GALT1, PARP14, IFI44, SCRN1, PFKFB3, TSPAN33, H2BC21, NUPR1, APOL3, ADM, ADAR, BST2, CREBRF, SLFN5, NFE2L3, PARP12, ALOX15B, IFITM3, SSB, NAMPT, MBD2, CNP, CYP27B1,
CCL5, STAT1, DYNLT1, LILRB4, GMPR, PSME2, IL10RA, MT2A, DRAM1, EIF2AK2, TSC22D3, TRIM25, ITGB8, ARHGEF11, CD44, PLD1, VAMP5, GBP3, DDX60, GTPBP2, TRANK1, USP18, CALCOCO2, SUSD6, H2AC6,
CP, SESN2, NINJ1, MSC, IRF7, CD82, PTGER4, PSTPIP2, CD80, PTAFR, MS4A7, ST3GAL1, NCF1, NFE2L2, JADE2, GRAMD1A, C2, TAP1, IFIT1, UNC93B1, TNFAIP6, CLEC4E, HLA-E, RIPK2, KYNU,
CTDSP2, SIGLEC1, MARCKS, GK, GABARAPL1, NUB1, SMCHD1, SLC43A2, IFI44L, TNFAIP3, ACSL1, SLC7A11, COXFA4L3, ICAM1, SMAP2, APOL1, GSDMD, PNRC1, DDIT3, GTPBP1, TBC1D9, PLAGL2, PRDM1, IL15RA, RSAD2

Down-regulated or lower (250):
ABCE1, ABHD2, ACO2, ACOT11, ACTB, ACTG1, ACTN1, ADISSP, ADRA2B, AFAP1L1, AKAP6, ANKH, ANXA2, APBB1IP, APMAP, ARHGAP26, ARHGDIB, ATG7, ATP5MC1, ATP5MC3, ATP5PB, BRI3BP, CA2, CAB39, CACYBP,
CALM2, CALM3, CAMK1, CCL22, CCND1, CCND2, CCNY, CCT2, CCT3, CD276, CD300LB, CD36, CD9, CDA, CEBPA, CERK, CHST15, CIAO1, CLIP2, CLIP4, CNIH3, CORO1A, COTL1, CRABP2, CSF1,
CYFIP1, CYP19A1, CYTH4, DBI, DCAF13, DCSTAMP, DHCR24, DHRS11, DNASE2B, DSTN, DUSP2, EBP, EEF1B2, EIF3B, EIF4B, ENC1, EPAS1, EPB41L2, EPS8, F3, FABP3, FABP4, FABP5, FAM168B, FAM20C,
FARSA, FASN, FBP1, FERMT3, FGFR1, FGR, FH, FRMD4A, FSCN1, GATM, GCLC, GLIPR1, GOLGA7B, GPAT2, GPR34, GSN, GUF1, HMGCR, HMGCS1, HPCAL1, HS2ST1, HS6ST1, HSPA5, HSPA8, HSPH1,
ID2, IL16, INSIG1, IQGAP3, ITGA3, ITGB1BP1, JAKMIP2, JAML, KCNAB2, KIAA0930, LAMTOR5, LAT2, LGALSL, LIMA1, LRRC59, LRRC8A, LSP1, LTA4H, MAGED1, MANF, MATK, MCM4, MDH1, MERTK, MLEC,
MMD, MRC1, MSMO1, MTMR1, MVD, MYC, MYO1B, MYO1D, MYO1E, MYO9B, NBEAL2, NCAPH, NCOR2, NDRG2, NDUFB9, NIBAN2, NOL6, NRP1, NRROS, NT5DC2, NUP210, OCSTAMP, OSTC, PCCA, PGBD5,
PHETA1, PHLDA1, PLA2G15, PLAU, PLS3, PMM2, PRAM1, PRKACB, PRKCA, PRORP, PTGS1, PTPN13, PTPN7, RAB7B, RAC2, RAPH1, RASL11B, RASSF2, RFLNB, RGCC, RIN3, RNF128, RPL3, RPS6KA1, RTN1,
S100A4, SAMM50, SARDH, SCAMP2, SEC13, SEL1L2, SELENOP, SEMA7A, SEPTIN9, SF3A3, SIRPB1, SKAP2, SLAMF8, SLC20A1, SLC25A3, SLC25A5, SLC36A1, SLC37A2, SLC38A6, SLC45A3, SLC46A1, SLC4A8, SLC7A8, SLC9D1, SLFN11,
SNN, SPARC, SPN, SPP1, SPRY2, SQLE, SSBP3, SSR3, ST6GALNAC4, STIP1, STK10, STMN1, TBC1D1, TBC1D14, TDRD9, TIMM17A, TIMM21, TLE3, TM4SF19, TMC6, TMEM273, TNFRSF11A, TNFSF14, TNFSF15, TOMM40,
TPCN1, TRIB1, TSLIG3A, TSPAN13, TSPAN15, TTC3, TTYH3, TUBA1A, TUBA1B, TUBB, TUBB2A, TUBB4B, TUBB6, UBASH3B, UBE4B, UBTD1, UCP2, USP2, VARS1, VASH1, VCL, VKORC1L1, VSIG4, WIPF3, ZMIZ1
